Gene set: APTO-253_AsPC-1
Species: Homo sapiens
Database: Harmonizome dataset Tahoe Therapeutics Tahoe 100M Perturbation Atlas
Description: APTO-253 perturbation in AsPC-1 cell line (Tahoe Therapeutics)
Set type: drug perturbation
Association: gene-drug perturbation associations by differential expression of gene following drug perturbation
Measurement: gene expression by RNA-seq

Increased expression (100):
TXNRD1, AKAP12, ARPC1B, KCNK1, TMSB10, TXNIP, EZR, PABPC1, FLNB, PTMA, SMURF1, ARPC1A, PALM2AKAP2, HSP90AA1, GOLGA4, FTH1, DSG2, MYOF, ARPC2, ITPRID2, CALU, PTPRR, TPM3, TAX1BP1, HSP90AB1,
SGMS2, RRBP1, VIM, LMTK2, EMP1, EIF3H, ACBD3, NOP58, YWHAZ, ERC2, NPEPPS, WWC1, PGK1, P4HA1, SRRM2, RAB10, NCOA3, EFNA5, S100A10, CAB39, AKAP9, RAB2A, FGD6, BLZF1, PJA2,
RNASE1, UBE2H, ESYT2, SEC31A, F3, GPRC5A, MED13L, CD2AP, HSP90B1, IKBIP, OSMR, SRP54, HSPD1, SACK1A, SF3B2, MTDH, RAB6A, ERO1A, TRIO, FTL, RPL8, PPP2R2A, ETS1, BRAF, B4GALT5,
BCL2L1, PROSER2, IQGAP1, ITCH, RPS2, CLINT1, RLF, PMM2, RAD21, SLMAP, TAF1D, LMCD1, ZFP36L1, TNPO3, SRRM1, MATR3, GCC2, SCAF11, CLIP2, PPFIA1, EIF5B, IGFBP3, UGCG, SEPTIN7, RBMS1

Decreased expression (100):
ITGA2, DHRS9, CLMP, TM4SF1, EGFR, INTS6, HNRNPA2B1, LAMA4, MAP4K4, GLS2, ZSWIM6, LAMC2, XYLT1, PDE4D, GULP1, PTPRN2, LAMB3, RALGPS2, APBB2, DDX60L, THSD4, NABP1, DIAPH2, UPP1, ERRFI1,
FUT8, AKAP13, MACF1, FMNL2, RAPH1, MCL1, AGO2, FNDC3B, PLEC, MXD1, LMO7, ANTXR2, ASPH, KLK10, PHLDA1, PPARD, FERMT1, BMP6, LHFPL2, STC1, PITPNC1, MMP1, TIMP1, BMERB1, PSD3,
CFLAR, GRB10, PDLIM5, ERI2, CAMSAP2, ATXN1, TPT1, CEACAM5, SKAP2, ITGB1, MYO5B, EGR1, TIMP2, HNRNPH1, HDAC9, AHNAK, MBOAT2, ADAM32, OGDH, PPP1R1C, RPS29, LRRFIP1, USP53, WNT2B, BAZ2B,
CEACAM6, TMBIM1, ZNF83, AREG, TGFA, BMAL2, HOMER1, DMTF1, CDK13, CHD1, ABTB2, PRSS3, PARP14, AADAC, SLC5A3, CRK, DENND2C, SPIRE1, KPNA7, EXOC6B, HMGA2, MUC17, GMDS, PCF11, GSK3B
